# Age-Dependent Gene Changes Islets GSE57973 1

Organism: Homo sapiens
Source: Enrichr library RNAseq Automatic GEO Signatures Human
Set type: genes differentially expressed between conditions of a GEO RNA-seq study

Up-regulated or higher (250):
PSEN2 SEMA5A EPHX2 EVI5 FGFR1 CNIH2 CASR RHOC CAP1 PNMA8A FAM162A KIF5C GSTK1 YIPF6 STAM2 PDIA6 BTBD17 MGAT5 SLC7A8 MYO7B VEGFA PPP1R3B USP38 BEX4 HGD
SPTBN4 CIROZ WASF3 ENTPD5 CHST2 PRKCG PREPL CPT1A NCSTN ATP8A1 MAP1LC3A WNK4 ERLIN2 MECOM NBDY KLHL3 ARMCX1 GRAMD2B MAPRE3 LYPLA1 PRAME MINDY2 TNR FKBP10 TRPM3
GOLGA1 SMKR1 ERAP1 MCCC2 NFS1 RNASET2 STK10 ELF3 KCND1 RTCA ELL2 TMEM64 CDHR5 CERS2 CDC50A CBX4 ISL1 C6orf120 ADARB2 NIPSNAP1 CHURC1 SLC27A5 ARLN CLDN3 BCKDHB
SELENOW AIDA TPD52 SERPINF2 CD82 KIAA0319 PIGG NAV1 ZNF800 MPP7 CDH16 ATP10D VWA5B1 EPDR1 NKAIN2 F10 GAPVD1 BOC FAM174A TM4SF5 CRELD1 WARS1 CFAP20 JKAMP CRYBG3
CNGA3 POMGNT1 CDC42SE1 PFKFB2 SMIM24 PDIA3 KLHDC8B ATF1 NUCB1 DDX60L JSRP1 SEZ6L2 CEACAM1 RNF170 MPZL1 PDCD4 ZBTB41 CDHR2 IRF2 FAM114A2 HTR1D SLC35A5 KCNK16 CPD PTPRN2
SACM1L APOOL LRP10 PTPRN CHGB CHIC1 SAT1 TOB1 RIOX2 VAMP3 RNF103 DAPL1 INS TPPP3 RAB3B ARL1 IPPK CMBL GALC SAMD12 GUCY2C PRRG2 NIT2 BEX2 IFI6
PCMTD2 CYP2U1 EPS8L2 SPOPL CC2D2A LGALS3BP FCGRT GLYCTK MED14 MFSD8 DNAJB4 NBN DTX1 NEFM DUSP18 TNFAIP1 GOLPH3L CREB3L2 STAT3 RAB3GAP1 KIAA0319L GYG2 TREH NOVA2 PLCH1
UBL3 SURF4 CXADR FUT8 ACE SIL1 ARHGAP12 DOCK6 CD74 OTUB2 SRC BSCL2 TMEM132A FEZ2 GALNT13 IGSF8 UBE3C DIS3L2 GAA GM2A USP12 SLC39A14 FGD4 ANKRD24 SLC45A1
SLC44A2 PON3 MYOZ1 CCNG1 CAAP1 SLC41A2 NPTX2 CACNA1H APOC3 VHL P4HTM GCNT2 PRKN LPGAT1 IDH3A SPRING1 SERPINI1 HTATIP2 CNTN1 USH1C CUL7 EML2 CCDC8 BTN3A1 HSPA13
ZFYVE9 PEX2 ERO1B PLEKHA3 AGPAT5 TMF1 CD59 FOXJ1 TCN2 SLC25A42 OLFM2 GHDC STAT2 HYOU1 AZI2 HSPA5 P4HA2 ITM2B TTC22 SARAF DNAI1 GRN LMO2 SLC4A11 TMED10

Down-regulated or lower (250):
ADSS2, AMOTL1, ANLN, ANP32E, ARHGAP11A, ARHGEF39, ASPM, ATL3, AURKA, AURKB, B4GALNT1, BARD1, BIRC5, BLM, BMAL2, BRCA1, BRCA2, BRIP1, BUB1, BUB1B, C11orf87, CASP8AP2, CCNA2, CCNB2, CCP110,
CDC20, CDC25A, CDC25C, CDC45, CDC6, CDCA2, CDCA3, CDCA4, CDCA5, CDCA7, CDCA7L, CDCA8, CDK1, CDK2, CDK5RAP2, CDKN3, CDT1, CENPH, CENPI, CENPM, CENPN, CENPP, CENPU, CEP128, CEP55,
CHAF1A, CHEK1, CHTF18, CIP2A, CIT, CKAP2L, CKS1B, CKS2, CLSPN, CNKSR2, DACT1, DCLRE1B, DDIAS, DDX12P, DEK, DHFR, DIAPH3, DLGAP5, DNA2, DNAJC9, DONSON, DSCC1, DSN1, DTL, DTYMK,
DUT, DYNC2I2, E2F1, E2F2, E2F7, E2F8, ECT2, ELAVL2, EME1, ERCC6L, ESCO2, ESPL1, EXO1, EZH2, FAM111A, FAM111B, FANCA, FANCD2, FANCG, FANCI, FBXO5, FEN1, FOXM1, GINS2, GINS3,
H2AX, H2AZ1, HASPIN, HAUS8, HELLS, HIRIP3, HJURP, HMGB2, HMMR, HYLS1, IDH2, IGFBPL1, INCENP, IQGAP3, JPT1, KIF11, KIF14, KIF15, KIF18B, KIF20A, KIF20B, KIF22, KIF23, KIF24, KIF4A,
KIFC1, KNSTRN, KNTC1, KPNA2, LIG1, LMNB1, LMNB2, LRR1, LRRC45, LRRC8A, MAD2L1, MCM10, MCM4, MCM5, MCM7, MCM8, MELK, MGME1, MIS18A, MKI67, MMS22L, MNS1, MSH2, MXD3, MYBL1,
MYBL2, MZT1, NCAPD2, NCAPD3, NCAPG, NCAPG2, NCAPH, NCAPH2, NDC1, NDC80, NDE1, NEIL3, NEK2, NEMP1, NPNT, NSD2, NUF2, ORC1, PAQR4, PARP2, PARPBP, PCNA, PHF19, PHGDH, PIDD1,
PIMREG, PKMYT1, PLK1, PLK4, POC1A, POLA2, POLD1, POLQ, PPP1R18, PRC1, PRR11, PSMC3IP, PTBP2, PTTG1, QKI, RACGAP1, RAD51, RAD51AP1, RAD54L, RECQL4, RFC3, RGS3, RHBDL3, RNASEH2A, RNF144A,
RNF24, RRM1, RRM2, RTKN2, SAC3D1, SACK1D, SEC23A, SERTAD4, SGO1, SGO2, SHCBP1, SHOX2, SKA1, SKA3, SLBP, SLC1A4, SLC20A1, SLCO4C1, SLFN13, SMC3, SMC4, SPC24, STIL, STRA13, TACC3,
TCF19, TEAD4, TICRR, TK1, TMPO, TMSB15A, TP73, TPX2, TRIP13, TROAP, TTK, TUBGCP3, TYMS, UBE2C, UBE2S, UBE2T, UBR7, UHRF1, UNG, USP1, WDR62, WEE1, XRCC2, ZGRF1, ZNF367

Study: GSE57973
